Gene list: CRCGN011_HEPG2_24H:J09
Species: Homo sapiens
Database: Harmonizome dataset Carcinogenome Chemical Perturbation Carcinogenicity Signatures
Description: 2,4,5-trimethylaniline 5.38 um perturbation at 24 h in HEPG2 (Carcinogenome)
Set type: small molecule perturbation
Association: gene-small molecule perturbation associations by differential expression of gene following small molecule perturbation
Measurement: gene expression by L1000 assay

Increased expression (28):
- RRS1 (regulator of ribosome synthesis 1)
- ZNF589 (zinc finger protein 589)
- INPP4B (inositol polyphosphate-4-phosphatase type II B)
- UBQLN2 (ubiquilin 2)
- CHMP6 (charged multivesicular body protein 6)
- CYCS (cytochrome c, somatic)
- CCL2 (C-C motif chemokine ligand 2)
- TIAM1 (TIAM Rac1 associated GEF 1)
- RNF167 (ring finger protein 167)
- GPATCH8 (G-patch domain containing 8)
- SSBP2 (single stranded DNA binding protein 2)
- TEX10 (testis expressed 10)
- IKBKE (inhibitor of nuclear factor kappa B kinase subunit epsilon)
- HSPA1A (heat shock protein family A (Hsp70) member 1A)
- DHDDS (dehydrodolichyl diphosphate synthase subunit)
- BAMBI (BMP and activin membrane bound inhibitor)
- SIRT3 (sirtuin 3)
- TUBG2 (tubulin gamma 2)
- ARL17B (ARF like GTPase 17B)
- LYN (LYN proto-oncogene, Src family tyrosine kinase)
- LEP (leptin)
- PTPRM (protein tyrosine phosphatase receptor type M)
- SALL2 (spalt like transcription factor 2)
- ZFAND1 (zinc finger AN1-type containing 1)
- DFFB (DNA fragmentation factor subunit beta)
- ATP1B2 (ATPase Na+/K+ transporting subunit beta 2)
- ZIC1 (Zic family zinc finger 1)
- TMEM120B (transmembrane protein 120B)

Decreased expression (37):
ST6GALNAC2 CCNB2 HMGCS1 PPP2R5E DNAJA3 LYPLA1 PCNA DHRS7 ATP6V1D PCK2 AZGP1 MAP4K4 DPYS PLG VDAC1 RFC2 DPEP1 FBXO7 CHST15 CFHR2 HEATR1 UGT2B4 SOAT2 AADAC HLA-DMA
AQP9 PRRC1 FOS ADH1A SLC2A2 SCCPDH IFNGR2 ANGPTL3 FLOT1 KHK NPL TOM1
